Organism: Homo sapiens
Source: Enrichr library RNA-Seq Disease Gene and Drug Signatures from GEO
Set type: genes differentially expressed between conditions of a GEO RNA-seq study
Resource: http://www.ncbi.nlm.nih.gov/geo/

Up-regulated or higher (495):
ACADVL, ACTB, ACTG1, ACTR3, ADGRE5, AHNAK, AKAP13, AKNA, AKT2, ALDOA, ALKBH5, ANKRD33B, ANXA6, AP1B1, APH1A, APOBEC3C, APOBEC3G, ARCN1, ARF1, ARF3, ARF6, ARHGAP45, ARHGDIA, ARHGEF1, ARPC4,
ARRDC2, ATM, ATP2A3, AZIN1, B4GALT1, B4GALT5, BACC1, BAG6, BCL2L11, BLTP2, BMF, BRD2, BTG2, CABLES1, CALM3, CALR, CAPN1, CAPNS1, CBX5, CBX6, CCDC88B, CCL22, CCR7, CD19, CD22,
CD37, CD79B, CD81, CD82, CELF1, CEMIP2, CFL1, CFLAR, CHD4, CHLSN, CHMP4B, CIC, CIRBP, CLINT1, CMIP, CNN2, CNPPD1, COPA, CORO1A, COX4I1, CPSF7, CPT1A, CREM, CRKL, CS,
CSK, CSNK1D, CSNK1G2, CTC1, CXCR4, CXCR5, CXXC5, CYB561A3, CYFIP2, CYTH1, DAPP1, DBNL, DDB1, DDB2, DDIT4, DDX17, DDX24, DGKD, DHX9, DNAJB2, DNM2, DOCK8, DTX1, DYNLL2, ECE1,
EDF1, EEF1A1, EEF1A1P5, EEF1D, EEF2, EHBP1L1, EHD1, EHD3, EHMT1, EIF1, EIF3A, EIF3B, EIF3C, EIF3F, EIF3I, EIF3L, EIF4A1, EIF4G1, EIF4H, EIF5A, ENO1, ERGIC1, ERH, ETV6, EWSR1,
EXOC7, FAM111B, FAM53B, FAU, FBRS, FCGBP, FKBP8, FLII, FLNA, FLOT2, FMNL1, FNBP1, FTL, FUS, FXYD5, FYTTD1, GADD45B, GAK, GALNT2, GANAB, GAPDH, GAS7, GATAD2A, GM2A, GNAS,
GNG7, GRHPR, GRINA, GRK2, GRN, H3-3B, H3P6, HAPSTR1, HCG4P5, HDAC1, HERC1, HERPUD1, HIP1R, HLA-A, HLA-B, HLA-C, HLA-DMA, HLA-DMB, HLA-E, HLA-F, HNRNPA0, HNRNPA1, HNRNPA2B1, HNRNPA3, HNRNPC,
HNRNPD, HNRNPF, HNRNPH1, HNRNPR, HNRNPU, HNRNPUL1, HSP90AB1, HSPA5, HSPA8, HSPD1, HTT, HUWE1, IARS1, ICOSLG, IER2, IGHD, IGHG1, IGHM, IGHV1-18, IGHV1-69-2, IGHV3-21, IGHV3-23, IGHV3-33, IGHV4-34, IGHV4-39,
IGHV4-61, IGKV1-33, IGKV1D-39, IGKV2-28, IKZF2, IL10RA, IL16, IL21R, IL4R, IL6ST, ILF3, IMPDH2, INPP5D, IPO5, IQSEC1, IRF2, IRF4, ISG20, IST1, ITGAL, ITPKB, JUN, KCNAB2, KDM2A, KDM5C,
KDM6B, KHDRBS1, KHNYN, KHSRP, KLF13, KLF6, KMT2D, LAPTM5, LCK, LDHA, LENG8, LOC102724594, LPCAT1, LPIN1, LPXN, LSP1, LTB, MACROD2, MAD1L1, MADD, MAN2B1, MAP4, MAPK8IP3, MAPRE1, MARCKS,
MARCKSL1, MCM3, MCM5, MFHAS1, MFN2, MGAT1, MGAT3, MICAL3, MIDEAS, MIEF1, MKNK2, MLLT6, MOB3A, MORF4L1, MPRIP, MT-ATP6, MT-CO3, MT-CYB, MT-ND1, MT-ND2, MT-ND4, MTATP6P1, MTCO1P12, MYH9, MYL12A,
MYO9B, N4BP3, NCF1C, NCOA3, NCOA4, NFE2L2, NFKB1, NFKB2, NOLC1, NONO, NOP53, NOP9, NUCLEOLIN, NUMA1, NUP210, OAZ1, OGA, ORAI2, P2RY8, PABPC1, PALM2AKAP2, PARP1, PAX5, PBXIP1, PCBP2,
PDLIM1, PEBP1, PFKFB3, PFKL, PFN1, PIK3CD, PIM1, PIM2, PKM, PKN1, PLEC, PLEKHM2, PMEPA1, POLR2A, POM121, PPDPF, PPIAP22, PPP1CA, PPP1R15A, PPP1R16B, PPP1R9B, PPP6R1, PRKCSH, PRKDC, PRMT1,
PRPF19, PRPF8, PRRC2A, PRRC2B, PSD4, PSMB4, PTBP1, PTPRCAP, RAB1B, RAB5B, RABGAP1, RAC2, RACK1, RAD23A, RAN, RAPGEF1, RARA, RASSF5, RBM3, RBM38, REL, RELA, RFTN1, RGPD6, RHOA,
RHOG, RIPOR1, RP11-466H18, RP11-572P18, RPL10, RPL10A, RPL12, RPL13, RPL13A, RPL18, RPL18A, RPL23A, RPL28, RPL3, RPL35, RPL36, RPL37A, RPL4, RPL41P2, RPL6, RPL7A, RPL8, RPLP0, RPLP2, RPS12,
RPS15, RPS16, RPS19, RPS2, RPS24, RPS28, RPS2P5, RPS3, RPS4X, RPS5, RPS8, RUBCN, RUNX3, SASH3, SBF1, SC22CB-1E7, SEC24C, SEC61A1, SEC62, SESN3, SF3A2, SF3B3, SFPQ, SH2D3C, SH3BGRL3,
SH3TC1, SHISA5, SIPA1L3, SLC1A4, SLC23A2, SLC25A3, SLC25A6, SLC2A1, SLC43A2, SLC44A2, SLC6A6, SLCO4A1, SMAD3, SMAP2, SMC5, SMPD4, SNRNP200, SNRPB, SNRPD3, SNX8, SON, SORL1, SPOCK2, SQSTM1, SRCAP,
SREBF2, SRP14, SRRM2, SRSF1, SRSF3, SSR1, SSRP1, STAT6, STK10, SUN2, SUPT16H, SUSD6, SYNE3, SYNGR2, TAF15, TAGLN2, TAPBP, TCL1A, TCP11L2, THRAP3, TIPARP, TLE3, TLN1, TMC6, TMC8,
TMEM109, TMEM123, TMSB4X, TNFRSF13C, TNIP1, TP53I11, TPCN1, TPI1, TRAF3, TRAF4, TSC22D3, TSPAN33, TSPYL1, TTC7A, TUBA1B, TUBB, TUFM, U2AF2, UBA1, UBA52, UBALD2, UBC, UBR4, UBTF, UBXN1,
UPF2, USP7, VASP, VAV2, VCP, VPS51, WASF2, WDFY4, WDR6, WDR82, WWC3, XPO6, XYLT1, YWHAZ, ZBED1, ZBTB18, ZFP36, ZFP36L1, ZMIZ2, ZNF318

Down-regulated or lower (494):
PIP4K2A, EIF4B, YBX3, IGKV3-20, FOXP1, IKZF3, FOXO1, RPL36A, SPCS2, CYBB, IKZF1, ZRANB2, RIPOR2, KDM7A, CALM2, ACAP2, ZBTB44, OSER1, TOP1, C11orf58, SLC38A1, RNASEK-C17orf49, PAIP2, KTN1, CD180,
BLOC1S2, PRPF38B, APPL1, RPS3A, RNASE6, ATP5F1E, MS4A1, QRSL1, HIF1A, RPL19, RHOH, FAM117B, PHC3, HS2ST1, PTP4A2, PPIG, COMMD6, AD000091, PRKCB, CMPK1, KLHL24, RAB31, OTUD1, SMARCA2, ZBTB6,
SYK, UGP2, RESF1, AP000936, OGFRL1, STK17A, BMP2K, TASOR, TASL, RP11-761N21, PDP1, SHOC2, IGKV4-1, NR3C1, IGKV2D-28, ADAM28, RPSA, ARHGAP24, HLA-DOB, SERP1, RAB6A, LMBRD1, HSD17B4, PPP3R1, BACH2,
PCGF5, AKIRIN1, HMG20A, EZR, TSPAN3, SH2B3, CLEC2D, HLA-DPA1, ARHGDIB, NUFIP2, GNB4, MTRNR2L4, TBC1D9, NBPF10, BRK1, SNRK, SLA, ITPR1, PPIA, RPLP1, MPEG1, CAMK2D, ANKHD1, DEK, PDS5A,
TNRC6A, TMX4, TENT5C, RPL30, RPS7, BCL2, MT-ND5, TTC1, TXNIP, SRPK2, STX7, GABPA, ANKRD12, RPL27, LPGAT1, ISY1-RAB43, USP9X, STK4, MTRNR2L12, MYL6, MSN, TRIM38, ATP6V0E1, KAT6B, SECISBP2L,
SOD2, EVI2B, HECA, PCMTD1, TP53INP1, PRKD3, AIDA, PLD4, SAMD9, ZNF24, ITGA4, SCAF11, CLIC4, SNX9, MAN1A1, NEMF, SNX2, MDFIC, RAP1A, CCNI, CREBRF, RPS29, SPCS3, CASP4, HLA-DPB1,
RPL29, RASSF3, RPL26, RAB30, MAP3K1, DDX3X, GDI2, GBP4, YWHAB, MT-ND3, CD79A, FTH1, CCNG1, CYRIB, RPL38, ITSN2, TMSB10, LBH, LYSMD3, FAABTP, UBE2J1, RPS10, RPS27, SMCHD1, RP11-641D5,
TLR10, MBNL3, MEF2C, CUL4B, RPL21, SEL1L3, HLA-DRB3, PTBP3, SETD2, CCAR1, SH3BGRL, LSM14A, SMN2, PFDN5, RSF1, TCF4, HAT1, SUMO2, RPL41, IGHV4-59, CNOT7, HSD17B11, MAP4K4, CD48, IGKV1D-33,
IGLV1-44, ETS1, YPEL5, RTF2, FBL, ERAP2, BPTF, THAP12, GGA2, RPS14, SAMD9L, RPS6, MYCBP2, RPL32, PDE3B, PTPN1, TCEA1, AGPAT5, CNTRL, GLIPR1, ARID4A, IGKV3-11, PPP1CB, RPL27A, SIRT1,
CD164, CD52, ELK4, ATP5PO, SEL1L, EPB41, RPL39, EIF4A2, SELL, NAP1L1, EPS15, TMA7, AKAP11, IFI16, CD74, RP11-75L1, SPOPL, RPS13, PSIP1, RPL9P8, IGKV1-39, EDEM3, PSMA4, PKIG, ZNF644,
CYB5R4, CAMK1D, IRF8, PTMA, TPT1, CTD-2370N5, USP38, FCRLA, HLA-DOA, HLA-DQA1, LY9, AC010970, RPL5, VPS41, GVINP1, BIRC3, CD200, PLEKHA1, MCL1, HLA-DRB1, PAPOLA, SLC12A6, CCR6, CBFB, MARF1,
STAP1, SH3BP5, SATB1, NT5E, GAPT, ARPC3, SKIL, CBX1, PECAM1, RPL11, METTL8, MBNL2, IGKV3D-11, SLU7, UHMK1, EIF3H, RASGEF1B, TMT1A, CSDE1, KIF2A, PNRC2, SP100, JAK1, WIPF1, TMED8,
EIF3E, BACH1, USP6NL, CTSS, CD24, UBE2W, RPL7, CNTNAP2, CD83, FCHSD2, CCNG2, CXCL8, SESN1, ITM2B, FLI1, KPNB1, PTPRC, RAP1B, AP3B1, PCNP, EIF5B, NEK7, BDP1, DNAJC10, ARID4B,
KLF3, ST6GAL1, HLA-DRA, ZDHHC20, ATP11B, SUDS3, UQCRB, MTPN, MDM2, NBPF9, AFTPH, ZCCHC7, RPS17, CGGBP1, WAPL, PPP1CC, SIPA1L1, PIK3AP1, RPS25, PDE4B, ZBTB33, CDC42SE2, MT-ND4L, STAG2, SARAF,
RPL35A, NDUFV2, RPS18, DCK, CD72, HIVEP2, ATP2B1, EEF1G, ATP8A1, RASGRP3, EIF2S3, RPL15, CYSLTR1, RPL34, RSL1D1, IGKC, RPS20, GBP2, RALB, TPM4, CDC73, GNAI2, EVI2A, RPL9, COBLL1,
RPL24, PMAIP1, CD53, JMJD1C, ADD3, P2RY10, RHOQ, JCHAIN, JUND, IFNAR1, BTLA, ZNF107, DIPK1A, ASXL2, CAPZA2, ATRX, HMGB1, MBNL1, CDC42, NUCKS1, USP24, TPM3, BCL11A, ARHGEF6, EIF4G2,
PIK3CA, RAD21, TMEM59, RPL31, CCDC50, YTHDC1, IGKV1-5, TAPT1, IL24, FCRL1, BNIP3L, LRRFIP1, CIRSR, CRLF3, RAB8B, OSBPL8, KIAA0040, RUBCNL, TRAM1, DDIAS, OSBPL10, HSP90AA1, WASHC4, PITPNB, RPS9,
RB1, FAM3C2P, MTND1P23, QARS, HMGN1, PLEKHG1, ELF1, VPS4B, NR1D2, NFATC3, RPS27A, HSPA4, RAB7A, TRIM22, RPS15A, PLEKHF2, TBL1XR1, CREB1, SNX10, MT-ND6, PIKFYVE, CPNE3, BANK1, SLC38A2, MIS18BP1,
TOR1AIP1, SUMO1, RPL17, TANK, RALGPS2, RRM2B, RPS11, ANP32B, PLEKHA2, PDCD4, C1GALT1, HSPA13, H3-3A, DRAM2, MTRNR2L1, SMIM14, MAT2B, GPBP1, LNPEP, IGKV3-15, BBX, RBM25, RPS23, RPL37, IGLV1-47,
BTG1, CBX3, SET, ARL6IP5, TMEM154, RGPD5, GNA13, MT-CO2, FCRL3, MTRNR2L8, ZFX, CCDC117, PSMC6, SLC2A3, SNAP23, FAM107B, CD55, EIF2AK4, TNPO1

Gene list: 2,3,7,8-tetrachlorodibenzo-p-dioxin (TCDD) Primary B cell 30 nM 24 hr GSE80953
Study: GSE80953
